Set: CPC017 MCF7 6H-iodophenpropit dihydrobromide-10.0
Species: Homo sapiens
Database: Enrichr library LINCS L1000 Chem Pert
Set type: genes differentially expressed after treatment with a drug or compound
Resource: https://clue.io/

Up-regulated or higher (37):
ACO2, CCL18, KCNK1, GCLC, EIF4E2, H4C3, ADH5, IQGAP1, DAP, CLEC4A, CD47, AKR1A1, MVB12B, CCDC93, BHLHE40, ATP2A3, GTF2H3, NOTCH1, DSG2, CD164, PTPRF, EHMT1, COIL, CACYBP, FTSJ1,
CEP85, CDC45, CTRL, CASP10, AGAP2, ADCK2, CCL5, REG1CP, FDFT1, BIRC2, AKIRIN2-AS1, NAXD

Down-regulated or lower (17):
AAK1, ACTL7A, ARHGAP12, BCAR3, CCNC, EIF4B, IL12A, ITGA2B, KCNJ12, MIR9-1HG, NEU2, NPM1, NR0B1, NR0B2, PDE4DIP, PSMG1, RRP1B
